Gene set: BRD-K46384212_-666_MCF7_24.0_h_10.0_um
Species: Homo sapiens
Database: Harmonizome dataset LINCS L1000 CMAP Signatures of Differentially Expressed Genes for Small Molecules
Set type: small molecule perturbation
Association: gene-small molecule associations by differential expression of gene following small molecule perturbation
Measurement: gene expression by L1000 assay

Increased expression (22):
- 1060P11.3
- ALDH1A2 (aldehyde dehydrogenase 1 family member A2)
- ATP6V1D (ATPase H+ transporting V1 subunit D)
- AZGP1 (alpha-2-glycoprotein 1, zinc-binding)
- CALML5 (calmodulin like 5)
- CD24 (CD24 molecule)
- COLEC12 (collectin subfamily member 12)
- CST1 (cystatin SN)
- CST6 (cystatin E/M)
- CSTA (cystatin A)
- DIO2 (iodothyronine deiodinase 2)
- DSP (desmoplakin)
- GSAP (gamma-secretase activating protein)
- LY6D (lymphocyte antigen 6 family member D)
- LYPD3 (LY6/PLAUR domain containing 3)
- MLPH (melanophilin)
- PERP (p53 apoptosis effector related to PMP22)
- PPL (periplakin)
- S100A12 (S100 calcium binding protein A12)
- STX1A (syntaxin 1A)
- TSKU (tsukushi, small leucine rich proteoglycan)
- TXNIP (thioredoxin interacting protein)

Decreased expression (19):
ACAT2, ADD3, CCND2, CDK6, CXCL12, DKK3, EIF5B, FHL1, FOLR1, GGH, LUC7L3, MSMB, OLFM1, PRKCI, SC5D, SCD, SPARC, TOB1, ZBTB10
